# GSE142210 4 V 6 PANOBINOSTAT HUMAN

Organism: Homo sapiens
Source: Enrichr library RummaGEO DrugPerturbations 2025
Set type: genes differentially expressed after treatment with a drug or compound
Resource: https://rummageo.com/

Up-regulated or higher (1222):
PDGFRL, HSBP1, DAGLB, CEPT1, TMEM168, PCMTD2, BET1, NTF3, GPT2, CATSPER1, SYAP1, CPA4, KATNB1, MACO1, RAC2, AMFR, FAM133B, SPARC, PLAUR, TRO, IGSF8, CORO1A, CD82, HEBP1, RNF150,
LGALS3BP, BDKRB2, DDR2, GCLC, LITAF, PLSCR1, ZNG1E, BBS2, DEFB1, BTN3A1, B3GNT2, WRN, GRB14, STARD3, RPS6KA2, LONP2, SESN3, ALAS1, CYB5A, SLC12A8, BMAL1, TAC4, H3C7, VASN, CHST7,
SLC17A7, CADM1, HSD17B4, C1orf74, EIF3L, MORN2, APOBEC3H, H2BC21, CERCAM, LRATD1, CIRBP, PLAAT3, SMIM29, PRR5L, UAP1L1, P4HA2, USP20, BACE2, PCDH1, NXF3, ABHD17A, GRIK4, RELCH, OPN3, MAGEF1,
CDH11, CDKN2D, LGMN, ADAMTS7, DUSP10, LACTB, MAN1B1, PPP2R5B, FKBP7, FTH1, KIFAP3, LOXL2, ELL2, SDCCAG8, COASY, ACKR3, ACADVL, TCN2, ITM2C, SDC4, FTO, FBXO32, MMP13, HARS1, PFKM,
PSG5, TRIM35, C11orf71, MMUT, MBOAT2, CPOX, FBN1, BSCL2, TCP11L2, INTS10, TPST1, SNX22, HOOK2, CLIC5, LTA4H, DPYD, IPO13, SCN4B, ALDH3A2, OR6C74, MCTP2, MKNK1, CFH, CDS2, MAN2B1,
ACAP3, CLEC3B, BLVRB, ACVR2A, CCDC80, RTF2, EBF4, COPS7A, SFXN3, ZNF667, SRPX, EFHC1, TRIM38, GBP2, LEPROTL1, CYP2U1, WWOX, TMEM59, MAOA, SLC7A2, CALCOCO1, HPGD, PKM, AAR2, PIGF,
COMMD6, ZNF394, KHK, NQO2, PHOSPHO1, ITM2B, CASP9, ZNF197, CSRNP1, TCEAL5, FBXW9, AQP3, BCAT2, DNAJC30, NQO1, ANO2, MTERF1, ALAD, TTC38, P3H2, FKBP1A, CCDC71L, GPCPD1, EDEM2, SLC6A6,
PRDX2, LRRC42, GPR37, PABIR1, COL6A2, HECW1, EPHB3, GPNMB, BLCAP, LZTR1, RAB29, R3HCC1, GNG4, PEBP1, HLA-DRB5, SLC17A5, EXOC6B, ZNF658, KDELR3, ERI1, DTD1, TSPAN33, PLA2G5, ARL4D, CTNNBL1,
SNX18, LZTS3, FAM167A, ANGPTL2, PTPN1, TTC19, CYB5R1, GIMAP4, BACE1, EPAS1, FAM89A, UBLCP1, DKK3, FAH, NMT2, ECM1, MCCC1, UBE2L6, GZF1, SIPA1L2, TMEM178B, DNER, GATB, TMTC1, FOXO4,
GXYLT2, DAB2, ACSM3, TMEM60, RABL2B, IGFBP2, LNPK, TMEM9, HOXD8, TMOD2, SCAND1, PGRMC2, IRX1, FAHD1, SS18L1, THEMIS2, TWIST1, SIRAL2, GAA, CCPG1, HDAC5, RPL26, INAFM1, RNF138, CYP2S1,
NOTCH2NLB, TBX3, KLHDC8A, COBLL1, PAQR8, RETSAT, JAK2, TCTA, ZCCHC24, GDPD5, CDH15, SIAE, NHS, MMP3, ELMO2, XPNPEP1, KLF5, TLCD4, STOML1, EXTL2, MARCHF9, ADIPOR1, INKA2, TSPAN31, GMDS,
SMARCA4, PNPLA3, CEMIP, NIBAN1, ASPHD2, MPLKIP, SLC7A11, CHST2, HLA-C, TRAFD1, MED27, PGPEP1, TBC1D20, LAPTM5, TFAP2C, GUSB, ALDH2, PITX2, IFNGR1, HES7, SLC44A1, PSG8, MRFAP1L1, GBP1, CLCN4,
IDH1, AMPD2, AMZ2, ZKSCAN7, CFAP263, RETREG3, SLC26A6, SDCBP, MOXD1, PPOX, NEO1, SELL, APPBP2, CYB5D2, DYSF, HKDC1, EIF4EBP1, TMEM121B, EMC3, IST1, NECTIN3, CTSL, F2RL2, OAF, MIPEP,
PLPBP, SYP, ATP6AP2, PRODH2, ST13, TPST2, CST1, RAB5C, PLCD1, CRISPLD2, ARRDC4, FBXO33, PSMF1, GOT2, SLC38A3, RTN2, CCN3, TMEM45A, EHD3, SCG2, RPL23, HLA-B, SCML1, F3, STX17,
TXNRD1, GPR108, MGLL, TANGO2, NKIRAS2, MACROH2A1, GJA1, LZTS1, CCDC157, APLF, ADGRA2, ITFG1, HMX1, GAS6, CYBRD1, TIMP2, GFPT2, PJA1, GPR162, CIRSR, AP3B2, PIGM, AASS, FKBP14, ZDHHC3,
CYP39A1, TGFBI, NPC1, SERINC2, RPN2, PLA2G15, TRIM4, FLOT1, TMEM37, RNF122, AHCYL2, TM2D2, CBR1, CSRP2, MAPRE2, CMBL, PAG1, VDAC2, CERK, TMOD1, SLC16A9, ANXA6, GLB1, SMURF2, GET1,
PLEKHO2, SEMA3B, PDK3, KIT, APH1B, PELO, FSTL1, BTN2A2, RASSF4, CREG1, VAT1, PIGT, CSRP1, TBC1D2, GAPDH, PAPSS2, RALGPS2, C3, NKX3-1, MARCHF2, TMEM225B, ESM1, RELL2, TSPAN9, PORCN,
NIM1K, CLSTN3, HSD11B1, ASCC2, COPS8, THBS1, HOXA13, ABCG2, IFI6, AMOT, ERLIN2, KIF9, GNS, LRRC8E, GFM2, ZMYND10, BCKDHB, SERINC3, CDC37, CRTAP, DIPK1A, SLC2A4, MMP28, NGFR, OAS1,
RNF175, TMEM255A, BCL6, TXNDC16, OXSM, C1orf21, UBA7, UBAC2, PHKG2, PYDC1, GLRX, DNAJC18, SUCLA2, MYO18B, STYK1, WIPI1, ABCB6, FBXO31, VPS25, SCRN2, ABTB3, STC1, TTC8, CALD1, P2RX7,
SAT2, OSGIN1, POLR3D, TMEM243, SEPTIN3, SH3BGRL, ZNHIT1, PAX3, UQCRHL, MLLT3, PTGFR, H1-2, NATD1, JARID2, PLPP1, TNFRSF10B, TNFRSF9, RND2, ATPAF2, ADAMTS19, SLC7A5, COLEC12, BECN1, IFT70B, CYB5D1,
CLYBL, DMD, RAB13, SAMD9, RMDN3, MOSPD2, ATP10D, CADM4, USP30, CDK5, TMEM256, ZNF502, LAYN, ACOT8, EPHA4, IPPK, TBC1D10A, MYCBP2, SLC20A2, ACLY, ADAMTS1, RAB9A, DHX40, KLHDC8B, PRRC1,
HEXB, MTAP, NPDC1, OGDHL, TRIM9, ID4, MUL1, POP5, AP1B1, RALGAPA2, DNAL4, PSEN2, EPHX1, SGCE, PXMP2, ZNG1A, MPC1, ZNF512, SRXN1, SMPD1, PIR, GSR, WDR91, CYLD, PLPP6,
COG4, FCRL6, ANKZF1, PTPRG, SQSTM1, CYTL1, C1S, COPZ2, LAMB3, GATAD1, GPHRA, PIERCE1, KDM5D, OGFOD1, CDPF1, ATP6V1E1, HLA-DRB4, UBE2H, MORN5, PXK, PTPRM, NDRG2, CHSY3, C2CD2, CA12,
ZMAT5, PRRT3, LIMCH1, ABAT, FMO4, NDRG1, KCTD10, CHMP1B, ASMTL, ZNF212, ITGB3, ALDH1A1, VDR, SNX1, TGFBR3, GPR155, MACIR, IGFBP6, ADAMTS12, ALDH6A1, RGS2, CDIPT, CTTNBP2, BEND5, ANKRD42,
GSTM2, STON1, ADAM15, TTC39C, BCAS3, VASH2, CTSF, HSD11B1L, DLC1, NSMCE3, SPRYD7, HDAC11, RWDD2B, CCDC28B, RAET1G, FN1, SLC2A1, RPS27L, SERPINB7, DHRS2, GABARAPL1, RTCB, PLSCR4, ARMC9, ZNF792,
SCPEP1, ITGA1, DCTN6, RARB, ADAM12, PCDHB14, FIBIN, SERPINE2, SLC27A1, ZNF470, SMARCD3, CD163L1, LYPD6, TASP1, SARAF, IL17RC, TDRD10, NKD1, C14orf132, EVI5L, TINAGL1, TTC13, HLA-A, C20orf96, HLA-DRA,
PIH1D1, CYP1A1, DGKG, ARHGAP20, AGAP2, NSF, GPAT4, PCOLCE, NRGN, RUSF1, SNX29, TRIM2, CDH13, SV2A, EFCAB6, A4GALT, PTGR1, CNN3, MAPK8IP1, RCN3, NPRL3, PDGFD, PLEKHA5, RIDA, VPS50,
KIF13B, CROT, ZNF540, CYB561D1, GPC2, PCCA, SPATA2L, PTGES, SPTLC3, ETNK2, TMEM38A, FBXL20, MFSD1, ARHGAP18, PWP2, PLEKHA2, PDE4DIP, SUSD2, FRRS1, CCDC69, CYP4V2, BDH2, PRDX1, TERF2IP, CD99,
BEST1, GRAMD2B, INSR, H2AC6, SULF2, HIBADH, KREMEN1, EPB41L1, CDH2, G0S2, TTI2, NUB1, COL12A1, SNAP29, ASIC1, GAMT, BMP7, PINK1, DOK7, CCDC33, PCNX2, VAC14, MGST3, C2orf78, SSBP2,
SAMHD1, WDR54, TMEM69, GPR176, ACSF2, IL10RB, RNASET2, LONRF1, TYW2, ITGAX, TSPYL4, AZIN2, GDAP1, SPEF1, PSG4, LUM, ABHD12, SMAP2, BBS9, LRIG2, PRICKLE2, TUSC3, CRMP1, POGLUT2, B2M,
SEC24D, TMEM192, IP6K2, MGP, INHBE, BBS7, TNFSF18, WDR59, EGLN3, PRKAR2B, FDFT1, MOB3C, OSBPL2, BMP2, SNAI2, SLC46A3, NTPCR, SLC22A4, ALPK2, CXorf38, SLC16A7, AK3, ADCK5, STX16, CAMK2N1,
TOMM40L, RRP7A, PCYOX1L, CLHC1, MFSD2A, SUSD4, FBH1, MOCS1, DUSP4, GGT7, PCYOX1, KRIT1, IFI27L2, ITGA11, RHBDL3, BTN3A2, CCND3, SEPTIN5, ING4, TXN2, PELI3, ATP5PO, LMBR1L, EDIL3, GCLM,
PCK1, BDNF, PHGDH, FAM32A, MMP12, TM9SF2, PNKD, TTLL11, CRLF1, ADAM9, TMEM170B, DNAJB5, CERS4, B9D1, FBXO38, CCDC47, RAB40B, RPS4Y2, SLC23A1, COL4A1, TRADD, PPM1J, ARHGAP28, MPZL1, FLCN,
NEK9, KYAT1, BIVM, INPP5K, APOBEC3G, SLC12A4, RNF24, MPV17L2, VPS37A, ACOX3, SCO1, COG3, TBX5, APMAP, SRPX2, NLRP1, CEBPB, GPRC5B, RIC1, GNG2, ARLN, RNF170, TMEM59L, ADRB2, SLC22A17,
AIG1, DOK1, HSPB3, CDADC1, ANXA5, CMTM8, FAM234B, PPP3CC, SORD, FILIP1L, CORO2A, SHQ1, CDH24, ENO2, IGFBP7, SLFN5, GET1-SH3BGR, SLC3A2, AKR1B1, CFHR1, PITPNA, CDKN2B, ATP6V1B2, ATP6V0D1, CCDC102B,
CES2, TMEM86A, GPC4, SOD1, PAPSS1, MTURN, LRATD2, ILDR2, CD302, TENT5A, TERF1, GPX3, FOXN3, MAX, EPHB6, PBXIP1, TNFRSF19, PDHA1, KITLG, B4GAT1, FAIM2, LOX, MANBA, SGSM3, MATN2,
FOXG1, HLA-DMA, ELOVL6, IFI44, CCDC25, AVPI1, SPATC1L, PHLDB2, TAPBPL, MPST, LHX8, ZNF432, SNRPD3, PAMR1, TCAF2, NAP1L3, PLCB4, OSBPL3, ATP5MC3, IFI30, SPOCK1, ARHGAP9, FZD4, MTMR14, BPHL,
NTM, MC5R, HPSE, CPE, MARCKS, TENM3, VPS11, DUSP3, LAPTM4A, CLPTM1, CHML, NIPAL3, GMFG, TBC1D13, MYZAP, GALNT9, NKX2-2, ZNF649, ST3GAL1, SCD5, TNKS, SELENBP1, TRAM1, RUNDC3A, PRR16,
RNASEL, NCKIPSD, DNAJB4, PEX11A, HMGCL, MAGEA12, EEF2, NOP53, CLBA1, FBLN5, TM2D1, ZNF132, STIMATE, PTPRE, HMG20B, SLC2A5, CCDC28A, ALCAM, USP9Y, PLD3, CPT1C, SNTA1, GOLGA7, ARGLU1, VKORC1,
ADAM22, FYN, SLIT2, TBC1D19, FAM13A, CFDP1, TUBA4A, TMEM198, RANBP10, TSPAN7, SLC25A20, PHLDB3, IGFBP3, SLC44A3, FBXO25, PM20D1, SLC43A1, EXT2, RAP1A, TFIP11, PIK3C3, TOM1, WHR1, COPA, OLFM1,
LSM1, RIPOR2, DPYSL3, LRP12, DPYSL4, MAPRE3, TSTD1, RPS4Y1, KAZN, SLC30A3, AHCYL1, EXT1, RHOB, ASAH1, BAALC, DOK4, GABRB3, GK, LMO7, TMEM208, CDK5R2, PBX1, CDC42EP3, ACSS2, COA5,
HEY1, AKT3, IL24, SIKE1, PTN, RIMS3, ACSL3, POLR2F, ERP44, IFT70A, MRO, SARM1, PRCP, S1PR3, ACBD4, IL2RB, MEAK7, BHLHE22, PKNOX2, INTS9, ANKRD13A, MFSD12, ANKRD10, ANXA10, SLC1A1,
APOL2, SMYD3, ATP6V1A, OSTF1, TNFAIP8, SEC31A, ATG2B, SLC25A42, ABHD4, XPNPEP3, CTSB, PLAAT4, SEC22B, USP17L2, HBG2, TCEAL9, BICC1, CHPF, TREM1, GSDME, RASSF3, SNCB, TMEM47, BRIP1, TCIM,
CPNE1, FUCA1, GLB1L, ANKRD29, MEIS3, SKA2, SPIDR, SEC13, SYSRN, NID2, SEL1L3, TYRP1, FTL, TACC1, ZFAND5, GCAT, PDZRN3, ID2, HLA-F, SLC25A39, GLMN, SLC2A10, GPR85, THY1, NDRG3,
EMC8, SRGN, FBXL2, SPTA1, IFTAP, RSU1, GMPR, MIMS2, CADM3, PMM1, RAB36, PLAA, SPON2, COQ8B, DSEL, ZIK1, RNF114, EGFL7, TTC17, BRK1, PARM1, NAAA, FBXO9, PLOD2, HECTD3,
BAG4, SHF, MRPS6, PFKFB3, KCTD17, SYT12, ADAMTS16, BIN3, UBL3, DOCK11, HDAC3, UNC45A, MTUS1, SND1, ZNF260, HYCC1, GNB1L, HLA-DRB3, MECOM, ABLIM2, HOXD13, FAXDC2, METAP2, HSPB8, ANO10,
ATP8B1, DCP1B, NCAM1, SLC22A5, RAB11FIP4, DACT1, TPI1, IL1RAP, KCNS3, KRT86, AGFG2, NUDT18, TIPARP, TMEM175, PROC, KRT81, CHMP7, FAM117A, UST, IFT52, COL4A2, TXNIP, SLC16A4, N4BP2L1, ATP6V0A1,
LAMA4, BST2, TRIM16, DHRS7B, ZSCAN18, ZFP36L1, PALLD, LDOC1, SCGB1D1, GLIPR2, ST3GAL5, AP3S2, ERGIC3, PIGK, KCTD12, MYO1F, ZDHHC2, PXDN, EFNA3, GNAI1, FECH, IFT25, SEC61A2, BCL2, PISD,
MITF, DBT, RRAGA, ANKH, ACSL1, SHISA2, SPANXN3, TSPAN2, TRAPPC6A, DAPK2, CPQ, PRUNE2, PPP2R2B, TCEAL8, ETHE1, HMGCS1, DSE, SRR, SELENOP, CREB3L2, GABARAPL2, SHPK

Down-regulated or lower (1285):
ABCA3, ABLIM1, ABR, ACOD1, ACOT4, ACTN4, ACTR1A, ACTR3C, ADCK1, ADGRL2, ADIRF, ADNP, ADNP2, ADRA1B, AFAP1, AFAP1L1, AFAP1L2, AFDN, AFG1L, AFG3L2, AGBL5, AGO3, AGO4, AJUBA, AKAP12,
AKIRIN1, AKT2, ALDH18A1, ALDH1A3, ALDH7A1, ANAPC13, ANAPC16, ANAPC7, ANK1, ANKLE2, ANKRD40, ANP32A, ANP32E, ANTXR2, ANXA3, AP2B1, AP4M1, AP4S1, APEX2, APOE, AREG, ARF6, ARHGAP27, ARHGAP4, ARHGEF16,
ARHGEF35, ARHGEF39, ARHGEF6, ARID1A, ARID1B, ARID2, ARL4C, ARMC5, ARMC8, ARSJ, ASAP1, ASAP2, ASCC1, ASIC2, ASPNAT, ASRGL1, ASXL1, ATAD3B, ATE1, ATF7, ATF7IP2, ATIC, ATP8B3, ATXN2, ATXN2L,
AUNIP, AXL, B3GALT4, B3GALT6, B3GNT5, B3GNT7, B4GALT6, BAHD1, BAIAP2L1, BANK1, BARX1, BAZ2B, BCCIP, BCL2A1, BCL2L1, BCL2L10, BCL2L2, BCL6B, BCL7A, BCL9L, BCLAF1, BCOR, BEND3, BEND6, BHLHE41,
BICRAL, BIRC7, BMP6, BMPR1A, BRD9, BRI3BP, BTNL9, BUB1, BUB1B, BUB3, BUD13, C10orf88, C17orf75, C19orf33, C1orf115, C1orf174, C1QL3, C2CD4D, C2orf68, C6orf132, C8orf88, CA8, CABLES1, CABYR, CACHD1,
CACNA2D1, CACNG4, CACNG6, CACNG7, CAMKK2, CANT1, CAPN2, CARS1, CASC3, CASP8, CAV2, CBFA2T3, CCDC121, CCDC122, CCDC74A, CCDC85C, CCDC88C, CCL2, CCL5, CCNJ, CCP110, CCT5, CCT6A, CD164, CD2AP,
CD40, CD59, CD68, CD83, CD99L2, CDAN1, CDC42BPB, CDCP1, CDH15, CDIN1, CDK1, CDK13, CDK19, CDK5R1, CDKN2C, CDV3, CEBPG, CENPA, CENPC, CENPF, CENPI, CENPO, CENPU, CENPV, CEP15,
CEP43, CEP55, CEP57L1, CEP85, CERS6, CES1, CES4A, CFAP418, CFAP90, CFLAR, CGAS, CHD1L, CHDH, CHEK1, CHFR, CHKA, CHMP4C, CHST10, CHST3, CIB2, CKAP2, CKAP2L, CKAP5, CLDN7, CLIP1,
CLMN, CLPTM1L, CLSPN, CLTA, CMTM7, CNDP2, CNTRL, CNTROB, COA7, COCH, COL11A1, COLGALT2, COQ2, COQ5, COXFA4L3, CPEB1, CPLANE2, CPNE8, CPSF6, CRABP2, CRACD, CREBBP, CREBZF, CRHBP, CRPPA,
CRYBG1, CS, CSPG4, CSTF2, CTBP1, CTBP2, CTHRC1, CTPS1, CWF19L1, CX3CL1, CXCL1, CYB5R2, CYP1B1, CYP20A1, DACT2, DBNDD2, DCAF11, DCPS, DCTPP1, DDX11, DDX3X, DDX43, DDX46, DDX54, DDX56,
DEK, DGCR8, DGKE, DHDDS, DHFR, DHRS3, DHX32, DIAPH2, DIO3, DKC1, DLAT, DLGAP5, DLL3, DNA2, DNAJA4, DNAJB12, DNAJC11, DNAJC15, DNAJC2, DNAJC5, DNAJC9, DNMBP, DNMT3A, DPF2, DPY19L1,
DSC3, DSG2, DSPP, DUSP22, DVL1, DYRK1B, E2F5, ECEL1, ECHDC3, ECPAS, ECT2, EDARADD, EDN1, EEF1AKMT2, EEIG1, EEPD1, EFCAB13, EFHD1, EFNA5, EGFLAM, EI24, EID2, EID2B, EID3, EIF3A,
EIF3B, EIF3J, EIF3K, EIF4E, EIF4G1, EIF4G2, ELOVL2, EML4, ENPP4, ENTPD5, ENTR1, EOGT, EOMES, EPB41L2, EPB41L4B, EPCAM, EPHA2, EPHB4, EPOP, EPS8L2, ERCC6L, ERLIN1, ERMARD, ERO1A, ESPL1,
ESRP2, ESYT1, ETS2, EXO5, EXOSC10, EZR, F2RL1, F8A1, FAABTP, FAAP100, FAAP24, FABP5, FAF1, FAM111B, FAM135A, FAM162A, FAM174B, FAM193A, FAM221A, FAM222B, FAM241A, FAM24B, FAM81A, FANCG, FBL,
FBXO10, FBXO11, FBXO17, FBXO2, FBXO27, FBXO6, FBXW4, FCHSD2, FHIP2A, FIBCD1, FIGN, FIZ1, FMNL3, FMR1, FNBP1, FOXA2, FOXB1, FOXC2, FOXK2, FOXL1, FOXO3, FOXQ1, FRMD3, FRMD4A, FRMD5,
FUBP1, FUNDC1, FUOM, FURIN, FUT4, FZD6, FZR1, G2E3, GABBR2, GALC, GALNT15, GALP, GAREM2, GATA2, GBX2, GGA2, GJA3, GJB6, GJD3, GLB1L2, GLCCI1, GLDC, GMEB1, GNA12, GNA15,
GNB1, GNB5, GNE, GNG5, GNL3L, GNPDA1, GOLGA1, GOLM1, GPATCH1, GPATCH4, GPHN, GPM6B, GPR27, GRB10, GRIN2A, GRK2, GRK5, GSK3A, GSPT2, GSTO2, GTF2H5, GTF3C3, GULP1, HAPLN3, HAS2,
HAS3, HAUS2, HAUS4, HDAC2, HDAC6, HDAC8, HELLS, HENMT1, HERC4, HERPUD2, HEYL, HFE, HHEX, HHIPL1, HMGA1, HMGA2, HMGB3, HMX3, HNRNPA0, HNRNPC, HNRNPF, HOMER2, HOXB3, HOXB5, HOXB6,
HOXB7, HOXB9, HOXC10, HOXC11, HOXC12, HOXC4, HOXC6, HOXC8, HOXC9, HSPA1L, HSPA2, HSPE1, HTATIP2, HTATSF1, HTR1B, HYLS1, IBA57, ICAM1, IFIT2, IFT122, IGF1R, IGF2BP1, IGF2BP2, IKZF1, IKZF4,
IL13RA1, IL17RB, IL6R, IMMP2L, IMMT, INF2, INHBB, INO80D, INPP5A, IPO4, IPO7, IPO8, IRAK1, IRAK2, IRF2BPL, ITGA3, ITGB2, ITGB5, ITPRIP, ITPRIPL1, ITPRIPL2, ITSN2, IVNS1ABP, IWS1, JAG2,
JHY, JKAMP, JPT2, JUP, KAT5, KAT6B, KAT7, KCNG3, KCNH8, KCNK5, KCNS1, KCTD1, KCTD7, KDM1A, KHDRBS1, KHDRBS3, KIAA1549L, KIF24, KIF4A, KIFBP, KLC3, KLF11, KLF6, KLHL14, KLHL35,
KLHL4, KLHL5, KMT5A, KMT5B, KNL1, KNTC1, KPNB1, KRABD5, KRR1, KRT18, KRT8, KSR1, L3MBTL4, LACTB2, LAGE3, LAMC2, LAMP3, LANCL2, LARP1, LAS1L, LATS1, LCLAT1, LDLRAD3, LETM1, LIF,
LIMD1, LIMS2, LINGO3, LIPG, LOXL4, LPIN3, LRCH3, LRIG3, LRRK1, LSM14A, LTB, LTBP3, LTV1, LUC7L2, LYAR, LYNX1, LZIC, MALL, MAMDC2, MANEA, MAP10, MAP3K10, MAP3K4, MAP7, MAPK13,
MAPK1IP1L, MAPRE1, MARCHF8, MARK2, MARS1, MARVELD2, MCM10, MCM6, MCMBP, MCRIP1, MCTP1, MDM2, MED12, MED13L, MED29, MED6, MEIS2, MELK, MEMO1, MERTK, MESP2, METTL21A, METTL3, MFAP2, MFGE8,
MICAL1, MID2, MIS18BP1, MLXIP, MMACHC, MORN4, MPV17L, MREG, MRPS16, MRPS34, MRPS5, MSL3B, MSRB3, MST1R, MTA3, MTFR2, MTHFD1, MTHFD1L, MTHFR, MTMR1, MTMR9, MTRFR, MUC1, MUC5AC, MVB12B,
MX2, MXRA5, MXRA8, MYADM, MYBL1, MYBL2, MYEF2, MYH15, MYO1B, MYO1E, MYO5C, MYO6, MYOF, MYOZ3, MYPN, NALCN, NALF2, NAP1L4, NAPRT, NAT10, NCAPG, NCBP2, NCKAP1, NCOA6, NDUFA10,
NDUFS1, NDUFV3, NEBL, NEK2, NEMP2, NETO2, NFATC1, NFATC2, NFE2L1, NFIA, NFIB, NFKBIB, NFYC, NGEF, NGRN, NHLRC2, NHSL1, NHSL3, NINL, NIPSNAP2, NKX6-2, NOL8, NOLC1, NOM1, NONO,
NPAS2, NR0B2, NR2C1, NR2C2, NR2F2, NR2F6, NRARP, NRDE2, NRIP3, NSD2, NSMCE4A, NSUN2, NT5E, NTN1, NTS, NUAK1, NUDT19, NUDT3, NUDT4, NUP155, NUP210, NUP43, NXPH2, OCLN, OCRL,
OGT, OIP5, OOEP, OPA3, OPHN1, OPLAH, OPRD1, OSBPL10, OTUB2, PA2G4, PABPC4, PADI2, PAF1, PAGR1, PAK4, PAPLN, PAQR7, PARD3, PARN, PARP2, PAX2, PAXIP1, PBX3, PCBP2, PCDH7,
PCDHB16, PCDHGA5, PCGF6, PCNT, PCOLCE2, PCSK6, PDCD11, PDCD2, PDCD2L, PDCL3, PDE10A, PDGFB, PDLIM1, PDS5A, PDSS1, PDSS2, PEAR1, PER2, PERP, PF4V1, PGAM4, PGAM5, PGAP4, PHACTR2, PHAX,
PHF10, PHF13, PHF14, PHF7, PHF8, PHKA1, PIAS3, PIGO, PIK3CB, PIP4K2C, PITPNC1, PKN2, PKP3, PKP4, PLAAT1, PLAC8, PLAGL1, PLAGL2, PLBD1, PLCE1, PLCXD1, PLEKHA1, PLEKHG2, PLEKHG4, PLK4,
PLPPR3, PLXND1, PNISR, PNMA3, PNN, POFUT1, POGK, POLA2, POLD3, POLE2, POLH, POLL, POLR1E, POLR2D, POMT2, PPARG, PPIP5K2, PPL, PPP1R11, PPP1R14A, PPP1R3D, PPP1R8, PPP2R2C, PPP2R3C, PPP2R5A,
PPP3R1, PPP4R3A, PPRC1, PRDM10, PRDM11, PRDM16, PRDX3, PRICKLE1, PRKCZ, PRKG2, PRMT5, PROB1, PRORP, PROS1, PRPS1L1, PRPSAP1, PRR13, PRRC2A, PRSS51, PRXL2A, PSMC4, PSMD11, PSMD5, PSPH, PTBP1,
PTGDS, PTGES3, PTGR3, PTMA, PTP4A3, PTPN12, PTPN20, PTPN3, PTPRH, PUM2, PXDN, QKI, QNG1, QRSL1, QSER1, QTGAL, R3HDM2, RAB11FIP2, RAB35, RAB3D, RAB4A, RAD50, RAP1GAP2, RAPGEF1, RASD1,
RASGEF1A, RASGRF2, RASL10B, RBBP4, RBM24, RBM3, RBM33, RBM39, RBM8A, RBP7, RBPMS2, RCOR3, RDM1, RERE, RESF1, REV1, REXO2, RFC4, RFX7, RGS12, RGS20, RHOD, RHOF, RHOU, RHPN2,
RIBC2, RIN3, RIOX1, RIPK4, RNASE1, RNF128, RNF135, RNF146, RNF180, RNF182, RNF214, RNF217, RNF38, RORA, RPF2, RPL7L1, RPP25, RPS10-NUDT3, RPS16, RPS6KA4, RRAGD, RREB1, RRM1, RRM2, RTKN2,
RTN4, RUMY2, RUSC2, RYR1, S100A4, SACK1G, SACK1H, SAMD4B, SAP30BP, SARS2, SATB2, SAYSD1, SCAF8, SCML2, SCRN1, SDK1, SDR16C5, SEC63, SEH1L, SEMA4B, SENP6, SEPTIN9, SERPINA3, SERPINB9, SFMBT1,
SFXN2, SFXN4, SGO2, SGPL1, SH3BP2, SH3D19, SH3KBP1, SH3YL1, SHH, SHTN1, SIGIRR, SIN3A, SIRT1, SIRT5, SKA1, SKIDA1, SLBP, SLC12A7, SLC16A5, SLC24A1, SLC25A15, SLC25A16, SLC25A21, SLC25A43, SLC25A45,
SLC29A1, SLC35E2B, SLC35E3, SLC35F2, SLC35F3, SLC38A1, SLC4A1AP, SLC52A3, SLC5A6, SLC66A3, SLC6A8, SLC9A2, SLF2, SLFN13, SLIT3, SLK, SLTM, SMAD1, SMAD3, SMAP1, SMARCA1, SMC1A, SMC3, SMC4, SMG5,
SMIM1, SMNDC1, SMPD2, SMU1, SMYD2, SMYD5, SNCA, SNX10, SNX14, SNX9, SOCS2, SOCS6, SORBS2, SORL1, SOS1, SOWAHB, SOWAHC, SOX17, SOX9, SP2, SPAG5, SPATS2, SPATS2L, SPDL1, SPG21,
SPOPL, SPPL2A, SPPL3, SPRED2, SPRY1, SPRY4, SPRYD3, SQOR, SRF, SRP68, SRPRA, SRRM2, SRSF2, SRSF6, SSPN, SSRP1, SSX2IP, ST8SIA6, STAT5B, STK26, STK39, STMN1, STN1, STOML2, STOX1,
STPG1, STRBP, STRN3, STX2, STXBP2, STXBP5, SUMO2, SUPT16H, SUPT5H, SUPV3L1, SUSD3, SUSD5, SVIL, SYCP2, SYNM, SYT8, TACC2, TADA2B, TAF1B, TAF5, TAF8, TAFAZZIN, TARDBP, TBC1D25, TBC1D30,
TBC1D8, TBCA, TBX18, TCEA3, TCERG1, TCF12, TCF7L1, TCHH, TCP1, TENT5B, TES, TET1, TFCP2, TFCP2L1, TFR2, TGIF1, THAP12, THAP4, THSD4, THUMPD2, TIAL1, TIMELESS, TIMM21, TIMM50, TIRAP,
TLCD1, TLCD2, TLE3, TLK1, TLK2, TLX1, TM4SF1, TM4SF18, TM9SF4, TMA16, TMCC1, TMEM144, TMEM18, TMEM185B, TMEM216, TMEM220, TMEM248, TMEM254, TMEM62, TMPO, TNFAIP2, TNFRSF11A, TNFRSF1B, TNIP2, TNK1,
TNRC18, TOMM5, TOR4A, TPBG, TPD52, TPX2, TRAPPC12, TRERF1, TRIM28, TRIM59, TRIM6-TRIM34, TRIM66, TRIM7, TRIP11, TRMT2B, TRPS1, TRPV2, TSLIG3B, TSPAN15, TSPAN18, TSPYL1, TSPYL5, TSR1, TSTD1, TTC27,
TTC28, TTC31, TTC7B, TTK, TTL, TUBB6, TUBGCP2, TVP23C-CDRT4, TWNK, TXLNA, TXNL4A, TYSND1, U2SURP, UACA, UBA2, UBAP2, UBASH3B, UBE2D4, UBE2E1, UBE2E2, UBE2E3, UBE2G1, UBE2R2, UBE2Z, UBL4A,
UBQLN2, UBXN2A, UCK2, ULK3, UMPS, UNC5C, UNG, UNK, UPK1B, UQCRFS1, URI1, USP3, USP36, USP4, USP40, USP43, UTP14A, VAMP8, VAX1, VBP1, VCP, VDAC2, VEZF1, VMA21, VOPP1,
VPS26B, VPS33A, VPS35L, VPS37B, VRK1, VRK2, VSIG10, WAPL, WASF1, WASHC2A, WASHC2C, WBP1L, WDHD1, WDR12, WDR20, WDR45B, WDR62, WLS, WNT7B, WSB2, WT1, WTIP, WWTR1, XKR8, XKR9,
XPO5, XPOT, XRCC2, XRCC3, XYLB, YARS1, YARS2, YBX2, YTHDF2, YWHAH, YWHAQ, YY1, YY1AP1, ZBED3, ZBED5, ZBTB24, ZBTB42, ZBTB44, ZBTB45, ZBTB5, ZBTB7A, ZBTB9, ZC3HAV1L, ZCCHC8, ZDHHC14,
ZDHHC21, ZDHHC4, ZFAND4, ZFP36L2, ZFR, ZFYVE21, ZNF114, ZNF146, ZNF185, ZNF195, ZNF212, ZNF229, ZNF236, ZNF239, ZNF254, ZNF268, ZNF318, ZNF32, ZNF329, ZNF331, ZNF33A, ZNF33B, ZNF354C, ZNF385D, ZNF391,
ZNF407, ZNF41, ZNF43, ZNF436, ZNF449, ZNF462, ZNF514, ZNF518B, ZNF546, ZNF569, ZNF570, ZNF582, ZNF592, ZNF595, ZNF605, ZNF641, ZNF672, ZNF695, ZNF710, ZNF749, ZNF76, ZNF764, ZNF780A, ZNF780B, ZNF784,
ZNF787, ZNF813, ZNF865, ZNF888, ZNHIT6, ZP3, ZSCAN29, ZSWIM5, ZWILCH, ZXDA

Study: GSE142210
